# MGS441 Human left ventricle ischemic cardiomyopathy failing v healthy GSE76701

Organism: Homo sapiens
Source: Enrichr library SysMyo Muscle Gene Sets
Set type: genes differentially expressed in disease samples or models against controls
Resource: http://sys-myo.rhcloud.com/

Up-regulated or higher (25):
ADAM19, ANKRD34C, ATP2B4, BST2, CARNS1, CXCL2, DPYSL3, EXT1, FERMT1, FRZB, GAB3, ITIH5, LTBP3, MATN2, MX1, P2RY8, PIK3C2B, PSMB9, PYGB, RIGI, SCO1, SNCA, STYXL2, TLL2, XPO4

Study: GSE76701
